Organism: Homo sapiens
Source: Enrichr library LINCS L1000 Chem Pert Consensus Sigs
Set type: genes differentially expressed after treatment with a drug or compound
Resource: https://maayanlab.cloud/sigcom-lincs/#/Download

Up-regulated or higher (244):
TRIB3, NANOG, ODC1, PTPRZ1, DTL, HOMER3, PNMA2, PPP1R13B, CSTA, GAD1, SERHL2, TBC1D9, QSOX1, SPRY4, CNNM3, SHB, ANGPTL2, PLEKHJ1, CEP57, ABHD6, GPR65, COL2A1, MBP, MCM2, RAPGEF5,
INSR, LONP1, SLC4A8, TMEM63A, TSPAN4, TIMP1, TMEM260, TIMELESS, PSMD10, S100A12, GAMT, HPCAL1, AZGP1, AQP3, TOP1, CD1E, THY1, ABL1, MSANTD2, PRKCA, PMM2, NT5DC2, KYNU, TGFB1, UPP1,
EIF5A, AURKB, AKAP1, ABCF1, SLC2A6, CPE, PNMA1, RNF24, NUSAP1, INTS6, TAGLN, ANXA1, CASP2, HSPH1, NRGN, SNX10, SLC27A3, CHD1, SAA4, CD40, NOTCH2NLA, HK2, GALNT6, CHST4, RBKS,
RPS4Y1, VNN1, XPNPEP1, ENPEP, PLCXD1, LRRC8B, GALC, SLC30A3, KMO, RRM2, PADI2, SIVA1, ANXA10, EEF1A2, PPP1R9A, CHST7, IKZF1, CDCP1, AGPAT5, PLLP, GNE, CKAP4, TNFAIP6, ADAM19, NPTX1,
ARMCX2, DHRS9, DPYSL2, S100P, CES1, DHRS2, SERPINE2, AKR1B1, CDK13, ANO1, RPS6KA5, CD37, FABP6, MMP3, EMP3, DAPK1, DNMBP, CRIP1, APOBEC3A, TGFA, LGALS2, LYZ, RFC5, DLC1, CBR3,
CDK19, ABHD10, IARS2, HTRA1, MYL2, SLC20A1, TRIM2, BSG, FGR, SCG5, NREP, CD4, DUOX2, TMEM45A, ADGRF5, PRKCB, EREG, C2CD2, CISH, PTPN7, TMC5, HSPA6, TXNIP, SLCO3A1, TMEM158,
HLA-DQB1, CHST2, RUFY3, PLK1, ABCA1, NQO1, CKM, CGRRF1, FA2H, SELPLG, FST, TENT5A, HOXC6, GALNT12, MGLL, CYP26A1, PAK1, STX1A, HELLS, CYBA, HYAL1, TF, ATP2A3, SLC47A1, SPEN,
MAL, ESYT1, PCDH8, ZBTB20, TNFRSF21, NACC2, LXN, G0S2, PLCB1, DUSP6, MICA, ACOX2, SLC1A1, CNPY3, RXYLT1, FRY, G3BP2, AMPD3, LSM5, TMEM131L, MAP3K5, NOTCH2, TKT, PRG2, GOLGA8A,
ORM1, MUC5AC, GTPBP8, TOR1A, RIN3, STXBP2, STK39, ENO3, NR1H2, USP9Y, PLAC8, SLC5A6, SPOCK1, ZWINT, CD1D, MGAM, DDX3Y, NPY1R, EIF1AY, MAPKAPK3, SOX2, FERMT2, RPS6KA1, SLC6A14, SLC27A2,
ARHGAP15, SMAD3, PROM1, KDM5D, CCNA1, TIMM22, CREB3L2, EVI2A, SERPINA7, GSTA1, ELOVL6, TLK2, CD48, C4BPB, SLCO4A1, MB, CEBPD, DLG3, CEMIP

Down-regulated or lower (246):
MMP7, LY6D, EMP1, PRKD3, VAV3, PLA2G2A, FRMD4B, LRRC42, GMPR, PDLIM3, BAMBI, BIK, QPCT, CXCL2, DEPTOR, ADAM10, OLFML3, EIF2S3, TMSB15A, EAPP, RND3, CDH1, CHGB, HMGCS2, CNN3,
CCNB1, SLPI, RNASE1, CYBRD1, CAPN1, RNF167, MME, TMEM50B, SMC1A, STC2, MT1M, CALCOCO2, SFN, DIPK1A, IRS2, MXI1, SPON2, CXCL8, RPL39L, GPX2, ESRP1, CP, ALOX5, TNS3, DMAC2L,
SLC2A5, IFI27, LGR5, HSPB8, TMEM59, HP, PTX3, SMAD7, KRT17, FZD7, VSIG4, FHL2, SATB1, PKP3, EPCAM, TNFSF10, DCHS1, SOX9, TRIM29, REEP5, PLAT, TOX, CTNNAL1, MMP11, SNCAIP,
MAPKAPK5, GNAI1, NEK7, KRT23, LEF1, PRPF4, EIF4G1, FBLN1, CLDN4, MAST2, PSMD3, RGCC, MMP19, GSN, JUP, CTSV, RAB4A, RBM34, AMDHD2, CTDSPL, THAP11, ITGA6, BEX1, LAMC2, COLEC12,
COL4A5, TFPI2, INHBB, HPSE, MLF1, ICA1, LAPTM5, MALL, TACSTD2, PERP, IQGAP1, SRGN, IL1R1, HSPB1, BLVRB, PCP4, LHFPL6, SPON1, LRRFIP1, CXADR, ZIC1, MGP, IL6ST, GRN, SLC75A1,
ABCG2, OXTR, EDN1, NR3C1, SPINT2, ASCL1, SNAI2, GNG4, SST, MXRA7, UBE3C, TSPAN12, PKD2, NSG1, ADIRF, MVP, TBX3, GJA1, FGFR3, NEDD9, FBXL5, FHL1, HERPUD1, SPOP, PALMD,
GALNT1, SERPING1, DLK1, MID1, CLDN3, EDNRB, SIK1, ACP5, PRAME, CST5, FAM107A, COCH, CST1, KLHL9, ABCC4, CAVIN2, GPM6B, HCFC1R1, RAB25, CTBP2, COL5A1, CLIC3, ATP6V1C1, AGR2, CHMP2A,
AMIGO2, FERMT1, SNCA, FGB, LAMP1, TPST2, NBL1, ADRB2, RBM3, PCK1, CHMP3, PDGFD, CST6, DAXX, GNA11, TBL1XR1, IGFBP5, OLFM4, CBS, ID4, PRKCH, NUPR1, ATF3, CDIPT, DEFB1,
TCFL5, CNN1, JPT2, JAG2, PGGHG, KLK8, INSM1, SERINC5, PRSS23, SRC, SMARCA2, SYT1, SORBS2, UCHL1, KLK10, HACD1, ZFP36L2, LAMP3, SEMA3C, SPINK1, TWIST1, GAS6, ALDH1A1, RGS13, SERPINB5,
FXYD3, GAL, LAP3, PNKP, MMP12, PALLD, SMAD6, PAPSS2, RUNX1T1, CD9, CCL4, TUBB6, IGFBP4, BCAT1, PDCD4, KRT7, PIR, SCNN1A, CPM, BPGM, COL5A2

Gene list: MRS-3777
